# CPC006 CL34 6H-pac 1-10.0

Organism: Homo sapiens
Source: Enrichr library LINCS L1000 Chem Pert
Set type: genes differentially expressed after treatment with a drug or compound
Resource: https://clue.io/

Up-regulated or higher (71):
- ZNF821 (zinc finger protein 821)
- DPYD (dihydropyrimidine dehydrogenase)
- DPM3 (dolichyl-phosphate mannosyltransferase subunit 3, regulatory)
- COL8A1 (collagen type VIII alpha 1 chain)
- NTRK2 (neurotrophic receptor tyrosine kinase 2)
- LSM14A (LSM14A mRNA processing body assembly factor)
- NOSIP (nitric oxide synthase interacting protein)
- CASP10 (caspase 10)
- BMP7 (bone morphogenetic protein 7)
- HEBP1 (heme binding protein 1)
- ENDOU (endonuclease, poly(U) specific)
- C2CD2L (C2CD2 like)
- CD44 (CD44 molecule (IN blood group))
- LAP3 (leucine aminopeptidase 3)
- DOCK6 (dedicator of cytokinesis 6)
- ATP6V0A1 (ATPase H+ transporting V0 subunit a1)
- PVRIG (PVR related immunoglobulin domain containing)
- BIRC2 (baculoviral IAP repeat containing 2)
- ADH5 (alcohol dehydrogenase 5 (class III), chi polypeptide)
- TANK (TRAF family member associated NFKB activator)
- DERA (deoxyribose-phosphate aldolase)
- DCAF11 (DDB1 and CUL4 associated factor 11)
- FAM149B1 (family with sequence similarity 149 member B1)
- AICDA (activation induced cytidine deaminase)
- CDC40 (cell division cycle 40)
- CREBZF (CREB/ATF bZIP transcription factor)
- ANO10 (anoctamin 10)
- ATF4 (activating transcription factor 4)
- ZC3H7B (zinc finger CCCH-type containing 7B)
- FDFT1 (farnesyl-diphosphate farnesyltransferase 1)
- CCDC106 (coiled-coil domain containing 106)
- HLF (HLF transcription factor, PAR bZIP family member)
- ZNF83 (zinc finger protein 83)
- DPYSL3 (dihydropyrimidinase like 3)
- TWF2 (twinfilin actin binding protein 2)
- APMAP (adipocyte plasma membrane associated protein)
- ABCA4 (ATP binding cassette subfamily A member 4)
- SIRT3 (sirtuin 3)
- RAC2 (Rac family small GTPase 2)
- ATP5F1D (ATP synthase F1 subunit delta)
- DNAH17 (dynein axonemal heavy chain 17)
- BAP1 (BRCA1 associated deubiquitinase 1)
- ARID1A (AT-rich interaction domain 1A)
- PLPBP (pyridoxal phosphate binding protein)
- HLTF (helicase like transcription factor)
- EPS8L2 (EPS8 signaling adaptor L2)
- APEH (acylaminoacyl-peptide hydrolase)
- HHEX (hematopoietically expressed homeobox)
- GAA (alpha glucosidase)
- PSMC6 (proteasome 26S subunit, ATPase 6)
- EDA (ectodysplasin A)
- C6orf62 (chromosome 6 open reading frame 62)
- CCHCR1 (coiled-coil alpha-helical rod protein 1)
- HRC (histidine rich calcium binding protein)
- HEMK1 (HemK methyltransferase 1, mitochondrial release factors N(5)-glutamine)
- CARMIL1 (capping protein regulator and myosin 1 linker 1)
- FBXL6 (F-box and leucine rich repeat protein 6)
- FAIM (Fas apoptotic inhibitory molecule)
- ARHGEF3 (Rho guanine nucleotide exchange factor 3)
- SHTN1 (shootin 1)
- NCK1 (NCK adaptor protein 1)
- GAPDH (glyceraldehyde-3-phosphate dehydrogenase)
- ARID4B (AT-rich interaction domain 4B)
- GTF2H3 (general transcription factor IIH subunit 3)
- CREB3L1 (cAMP responsive element binding protein 3 like 1)
- TLCD3A (TLC domain containing 3A)
- SH3BP5 (SH3 domain binding protein 5)
- CHCHD7 (coiled-coil-helix-coiled-coil-helix domain containing 7)
- GHR (growth hormone receptor)
- BOP1 (BOP1 ribosomal biogenesis factor)
- CA14 (carbonic anhydrase 14)

Down-regulated or lower (64):
- SEC63 (SEC63 protein translocation regulator)
- MPP3 (MAGUK p55 scaffold protein 3)
- TM6SF1 (transmembrane 6 superfamily member 1)
- ZNF10 (zinc finger protein 10)
- CYB561 (cytochrome b561)
- CPNE6 (copine 6)
- NFIB (nuclear factor I B)
- DAXX (death domain associated protein)
- RGS9 (regulator of G protein signaling 9)
- WNT7A (Wnt family member 7A)
- AAGAB (alpha and gamma adaptin binding protein)
- ZXDC (ZXD family zinc finger C)
- REEP4 (receptor accessory protein 4)
- KCNK15 (potassium two pore domain channel subfamily K member 15)
- TOX4 (TOX high mobility group box family member 4)
- UCP3 (uncoupling protein 3)
- PRR16 (proline rich 16)
- PFKL (phosphofructokinase, liver type)
- ACSL5 (acyl-CoA synthetase long chain family member 5)
- BMAL1 (basic helix-loop-helix ARNT like 1)
- EIF3M (eukaryotic translation initiation factor 3 subunit M)
- HFE (homeostatic iron regulator)
- MCTP1 (multiple C2 and transmembrane domain containing 1)
- LAGE3 (L antigen family member 3)
- ZXDB (zinc finger X-linked duplicated B)
- RRN3 (RNA polymerase I transcription factor RRN3)
- NEU2 (neuraminidase 2)
- MVB12B (multivesicular body subunit 12B)
- PVALB (parvalbumin)
- ETF1 (eukaryotic translation termination factor 1)
- IL16 (interleukin 16)
- IGHM (immunoglobulin heavy constant mu)
- ZWILCH (zwilch kinetochore protein)
- ATRX (ATRX chromatin remodeler)
- DOCK9 (dedicator of cytokinesis 9)
- PRDM16 (PR/SET domain 16)
- RASA1 (RAS p21 protein activator 1)
- DDR1 (discoidin domain receptor tyrosine kinase 1)
- ALG12 (ALG12 alpha-1,6-mannosyltransferase)
- CALCRL (calcitonin receptor like receptor)
- MTCL1 (microtubule crosslinking factor 1)
- DGKD (diacylglycerol kinase delta)
- PVR (PVR cell adhesion molecule)
- CFLAR (CASP8 and FADD like apoptosis regulator)
- GRIN1 (glutamate ionotropic receptor NMDA type subunit 1)
- KIF22 (kinesin family member 22)
- PKLR (pyruvate kinase L/R)
- DICER1 (dicer 1, ribonuclease III)
- ARL6IP4 (ARF like GTPase 6 interacting protein 4)
- HUNK (hormonally up-regulated Neu-associated kinase)
- ZWINT (ZW10 interacting kinetochore protein)
- ALDH18A1 (aldehyde dehydrogenase 18 family member A1)
- MACF1 (microtubule actin crosslinking factor 1)
- NUDT21 (nudix hydrolase 21)
- HUS1 (HUS1 checkpoint clamp component)
- ITGB4 (integrin subunit beta 4)
- LMX1B (LIM homeobox transcription factor 1 beta)
- IGF2R (insulin like growth factor 2 receptor)
- NR2E3 (nuclear receptor subfamily 2 group E member 3)
- HMOX1 (heme oxygenase 1)
- CPSF4 (cleavage and polyadenylation specific factor 4)
- AKTIP (AKT interacting protein)
- WSB2 (WD repeat and SOCS box containing 2)
- ATP8B2 (ATPase phospholipid transporting 8B2)
